Organism: Homo sapiens
Source: Harmonizome dataset Carcinogenome Chemical Perturbation Carcinogenicity Signatures
Set type: small molecule perturbation
Association: gene-small molecule perturbation associations by differential expression of gene following small molecule perturbation
Measurement: gene expression by L1000 assay

Increased expression (65):
- MYLK (myosin light chain kinase)
- INPP4B (inositol polyphosphate-4-phosphatase type II B)
- STIMATE (STIM activating enhancer)
- MLLT11 (MLLT11 transcription factor 7 cofactor)
- RPP38 (ribonuclease P/MRP subunit p38)
- MNAT1 (MNAT1 component of CDK activating kinase)
- HERC6 (HECT and RLD domain containing E3 ubiquitin protein ligase family member 6)
- PEX11A (peroxisomal biogenesis factor 11 alpha)
- AGL (amylo-alpha-1,6-glucosidase and 4-alpha-glucanotransferase)
- NUDT9 (nudix hydrolase 9)
- PPARG (peroxisome proliferator activated receptor gamma)
- ATP11B (ATPase phospholipid transporting 11B (putative))
- CCL2 (C-C motif chemokine ligand 2)
- VAV3 (vav guanine nucleotide exchange factor 3)
- NFKBIA (NFKB inhibitor alpha)
- DYRK3 (dual specificity tyrosine phosphorylation regulated kinase 3)
- SLC25A14 (solute carrier family 25 member 14)
- CYCS (cytochrome c, somatic)
- PRKCH (protein kinase C eta)
- EXOSC4 (exosome component 4)
- NOL3 (nucleolar protein 3)
- WDTC1 (WD and tetratricopeptide repeats 1)
- DDIT4 (DNA damage inducible transcript 4)
- TCFL5 (transcription factor like 5)
- NSDHL (NAD(P) dependent 3-beta-hydroxysteroid dehydrogenase NSDHL)
- PEX3 (peroxisomal biogenesis factor 3)
- LSR (lipolysis stimulated lipoprotein receptor)
- SHB (SH2 domain containing adaptor protein B)
- TMOD1 (tropomodulin 1)
- CMTR1 (cap methyltransferase 1)
- HMOX1 (heme oxygenase 1)
- EVL (Enah/Vasp-like)
- IFIT1 (interferon induced protein with tetratricopeptide repeats 1)
- FASTKD5 (FASTK mitochondrial RNA regulator 5)
- IFI6 (interferon alpha inducible protein 6)
- ST6GALNAC2 (ST6 N-acetylgalactosaminide alpha-2,6-sialyltransferase 2)
- NLRP2B (NLR family pyrin domain containing 2B)
- OSBPL9 (oxysterol binding protein like 9)
- DCAF6 (DDB1 and CUL4 associated factor 6)
- AFG3L2 (AFG3 like matrix AAA peptidase subunit 2)
- HNRNPH2 (heterogeneous nuclear ribonucleoprotein H2)
- UQCRC1 (ubiquinol-cytochrome c reductase core protein 1)
- B3GNT2 (UDP-GlcNAc:betaGal beta-1,3-N-acetylglucosaminyltransferase 2)
- DIPK1A (divergent protein kinase domain 1A)
- OAS2 (2'-5'-oligoadenylate synthetase 2)
- RAB23 (RAB23, member RAS oncogene family)
- ISG15 (ISG15 ubiquitin like modifier)
- USP18 (ubiquitin specific peptidase 18)
- RNF123 (ring finger protein 123)
- RDH14 (retinol dehydrogenase 14)
- HECTD4 (HECT domain E3 ubiquitin protein ligase 4)
- HMGCS2 (3-hydroxy-3-methylglutaryl-CoA synthase 2)
- BAG2 (BAG cochaperone 2)
- COL11A1 (collagen type XI alpha 1 chain)
- MB (myoglobin)
- SIX1 (SIX homeobox 1)
- PYGM (glycogen phosphorylase, muscle associated)
- CCDC170 (coiled-coil domain containing 170)
- AIFM1 (apoptosis inducing factor mitochondria associated 1)
- SLC37A4 (solute carrier family 37 member 4)
- MECR (mitochondrial trans-2-enoyl-CoA reductase)
- GAMT (guanidinoacetate N-methyltransferase)
- GOLT1A (golgi transport 1A)
- OXSM (3-oxoacyl-ACP synthase, mitochondrial)
- DRC3 (dynein regulatory complex subunit 3)

Decreased expression (41):
PCNA, CCNB2, TMEM109, CNDP2, THAP11, PCCB, GTPBP8, ITGAE, ADI1, CHMP4B, FGFR4, GNAS, CPSF4, LSM5, TBC1D31, YME1L1, ZHX2, CDC25B, EIF5, CDHR2, SLC35F2, FOS, BMAL1, IGSF6, KCNIP1,
MARCHF1, CARD9, FMNL1, FOXE1, KCNK3, PGM1, NRIP1, TBXAS1, RPL10A, QTRT2, OXA1L, RIN2, IGSF1, MYZAP, ANP32B, CCDC90B

Gene set: CRCGN011_HEPG2_24H:F20
prednisolone 19.8 um perturbation at 24 h in HEPG2 (Carcinogenome)
